Organism: Homo sapiens
Source: Enrichr library LINCS L1000 Chem Pert
Set type: genes differentially expressed after treatment with a drug or compound
Resource: https://clue.io/

Up-regulated or higher (10):
ASGR2, COPZ2, CYP3A43, DAG1, DNAH9, DUSP7, FBLN1, IFNA2, NUDT7, PCM1

Down-regulated or lower (36):
HNRNPH3, SMARCA4, ARHGEF17, ATAD2, ERG, LMX1B, PID1, ATF1, CD7, TFDP1, NSUN6, DDX28, ATP5MJ, NPR2, AFF1, PPP2R3B, DLEC1, RFC5, GUF1, TCP10L3, ABR, KIF18B, ARHGEF18, HUS1, HUNK,
RGS9, SGF29, GATA3, DBH, GGCX, ZNF132, ITGB5, ZNF492, IL22RA1, UBE3C, ATP6V0E1

Set: CPC005 PC3 6H-fluorometholone-10.0
